Organism: Homo sapiens
Source: Harmonizome dataset Tahoe Therapeutics Tahoe 100M Perturbation Atlas
Set type: drug perturbation
Association: gene-drug perturbation associations by differential expression of gene following drug perturbation
Measurement: gene expression by RNA-seq

Increased expression (100):
- LMO7 (LIM domain 7)
- NFATC2 (nuclear factor of activated T cells 2)
- TGM2 (transglutaminase 2)
- ESYT2 (extended synaptotagmin 2)
- PDE4D (phosphodiesterase 4D)
- MYOF (myoferlin)
- HSP90AA1 (heat shock protein 90 alpha family class A member 1)
- MBNL2 (muscleblind like splicing regulator 2)
- FTH1 (ferritin heavy chain 1)
- MEF2A (myocyte enhancer factor 2A)
- CD44 (CD44 molecule (IN blood group))
- RAI14 (retinoic acid induced 14)
- NDRG1 (N-myc downstream regulated 1)
- SLC5A3 (solute carrier family 5 member 3)
- ANXA1 (annexin A1)
- MACF1 (microtubule actin crosslinking factor 1)
- SLC2A1 (solute carrier family 2 member 1)
- MBNL1 (muscleblind like splicing regulator 1)
- ABTB2 (ankyrin repeat and BTB domain containing 2)
- DOK5 (docking protein 5)
- EEF1A1 (eukaryotic translation elongation factor 1 alpha 1)
- MSN (moesin)
- TXNIP (thioredoxin interacting protein)
- ZNF292 (zinc finger protein 292)
- LAMA5 (laminin subunit alpha 5)
- MYH9 (myosin heavy chain 9)
- KMT2E (lysine methyltransferase 2E (inactive))
- ARRDC3 (arrestin domain containing 3)
- NAV2 (neuron navigator 2)
- TPM3 (tropomyosin 3)
- FN1 (fibronectin 1)
- KLF5 (KLF transcription factor 5)
- RICTOR (RPTOR independent companion of MTOR complex 2)
- HIVEP2 (HIVEP zinc finger 2)
- CAMK1D (calcium/calmodulin dependent protein kinase ID)
- SH3PXD2A (SH3 and PX domains 2A)
- AKAP13 (A-kinase anchoring protein 13)
- GBE1 (1,4-alpha-glucan branching enzyme 1)
- PPP1R15A (protein phosphatase 1 regulatory subunit 15A)
- FRMD6 (FERM domain containing 6)
- RFX2 (regulatory factor X2)
- ARHGAP21 (Rho GTPase activating protein 21)
- PALM2AKAP2 (PALM2 and AKAP2 fusion)
- GOLGB1 (golgin B1)
- HSP90AB1 (heat shock protein 90 alpha family class B member 1)
- KTN1 (kinectin 1)
- BHLHE40 (basic helix-loop-helix family member e40)
- ASPH (aspartate beta-hydroxylase)
- ANKRD28 (ankyrin repeat domain 28)
- IFI44L (interferon induced protein 44 like)
- QKI (QKI, KH domain containing RNA binding)
- HIVEP3 (HIVEP zinc finger 3)
- HSPH1 (heat shock protein family H (Hsp110) member 1)
- LGR4 (leucine rich repeat containing G protein-coupled receptor 4)
- ZNF395 (zinc finger protein 395)
- AOPEP (aminopeptidase O (putative))
- VEGFA (vascular endothelial growth factor A)
- IMMP2L (inner mitochondrial membrane peptidase subunit 2)
- FOXP1 (forkhead box P1)
- STAU1 (staufen double-stranded RNA binding protein 1)
- NCOR2 (nuclear receptor corepressor 2)
- SULF2 (sulfatase 2)
- SIK3 (SIK family kinase 3)
- BARX2 (BARX homeobox 2)
- AKAP9 (A-kinase anchoring protein 9)
- SPTAN1 (spectrin alpha, non-erythrocytic 1)
- DDX17 (DEAD-box helicase 17)
- PLS3 (plastin 3)
- EFNA5 (ephrin A5)
- HSPA8 (heat shock protein family A (Hsp70) member 8)
- TBC1D8 (TBC1 domain family member 8)
- PICALM (phosphatidylinositol binding clathrin assembly protein)
- DSCAM (DS cell adhesion molecule)
- PLEC (plectin)
- EEF2 (eukaryotic translation elongation factor 2)
- ABCA1 (ATP binding cassette subfamily A member 1)
- ANO6 (anoctamin 6)
- PELI2 (pellino E3 ubiquitin protein ligase family member 2)
- EEPD1 (endonuclease/exonuclease/phosphatase family domain containing 1)
- ATP9A (ATPase phospholipid transporting 9A)
- EGLN3 (egl-9 family hypoxia inducible factor 3)
- JAG1 (jagged canonical Notch ligand 1)
- BCR (BCR activator of RhoGEF and GTPase)
- PFKFB4 (6-phosphofructo-2-kinase/fructose-2,6-biphosphatase 4)
- RAD51B (RAD51 paralog B)
- RERE (arginine-glutamic acid dipeptide repeats)
- IRAK2 (interleukin 1 receptor associated kinase 2)
- ERO1A (endoplasmic reticulum oxidoreductase 1 alpha)
- EHBP1L1 (EH domain binding protein 1 like 1)
- DYNC2I1 (dynein 2 intermediate chain 1)
- STC1 (stanniocalcin 1)
- SRRM2 (serine/arginine repetitive matrix 2)
- PHF3 (PHD finger protein 3)
- PEAK1 (pseudopodium enriched atypical kinase 1)
- RNF217 (ring finger protein 217)
- SLCO4A1 (solute carrier organic anion transporter family member 4A1)
- PDLIM5 (PDZ and LIM domain 5)
- WEE1 (WEE1 G2 checkpoint kinase)
- ATP2B1 (ATPase plasma membrane Ca2+ transporting 1)
- FAM107B (family with sequence similarity 107 member B)

Decreased expression (100):
- CD55 (CD55 molecule (Cromer blood group))
- TIMP3 (TIMP metallopeptidase inhibitor 3)
- FLNB (filamin B)
- TMSB10 (thymosin beta 10)
- PHLDB2 (pleckstrin homology like domain family B member 2)
- IL1RAPL1 (interleukin 1 receptor accessory protein like 1)
- RPS21 (ribosomal protein S21)
- HSPA5 (heat shock protein family A (Hsp70) member 5)
- PTMA (prothymosin alpha)
- SULF1 (sulfatase 1)
- DPYD (dihydropyrimidine dehydrogenase)
- RPLP2 (ribosomal protein lateral stalk subunit P2)
- S100A10 (S100 calcium binding protein A10)
- KRT17 (keratin 17)
- BCL2L1 (BCL2 like 1)
- HM13 (histocompatibility minor 13)
- TPT1 (tumor protein, translationally-controlled 1)
- ALCAM (activated leukocyte cell adhesion molecule)
- ZC3HAV1 (zinc finger CCCH-type containing, antiviral 1)
- YWHAB (tyrosine 3-monooxygenase/tryptophan 5-monooxygenase activation protein beta)
- ITGA6 (integrin subunit alpha 6)
- MECOM (MDS1 and EVI1 complex locus)
- RPS13 (ribosomal protein S13)
- MT2A (metallothionein 2A)
- SQLE (squalene epoxidase)
- HLA-B (major histocompatibility complex, class I, B)
- GNAS (GNAS complex locus)
- HERC4 (HECT and RLD domain containing E3 ubiquitin protein ligase 4)
- S100A11 (S100 calcium binding protein A11)
- ARFGEF2 (ARF guanine nucleotide exchange factor 2)
- ADAMTS6 (ADAM metallopeptidase with thrombospondin type 1 motif 6)
- EXOC6B (exocyst complex component 6B)
- FUT8 (fucosyltransferase 8)
- CDH11 (cadherin 11)
- RPL37A (ribosomal protein L37a)
- ARL6IP1 (ARL6 interacting reticulophagy regulator 1)
- ITSN1 (intersectin 1)
- DOCK5 (dedicator of cytokinesis 5)
- S100A9 (S100 calcium binding protein A9)
- ITGA2 (integrin subunit alpha 2)
- SLC35F3 (solute carrier family 35 member F3)
- MYL12B (myosin light chain 12B)
- NT5C2 (5'-nucleotidase, cytosolic II)
- ID1 (inhibitor of DNA binding 1)
- RPS29 (ribosomal protein S29)
- GAPDH (glyceraldehyde-3-phosphate dehydrogenase)
- WSB1 (WD repeat and SOCS box containing 1)
- SLC25A5 (solute carrier family 25 member 5)
- SH3BGRL3 (SH3 domain binding glutamate rich protein like 3)
- TRPC4AP (transient receptor potential cation channel subfamily C member 4 associated protein)
- PODXL (podocalyxin like)
- EIF2S2 (eukaryotic translation initiation factor 2 subunit beta)
- TPM4 (tropomyosin 4)
- TXNRD1 (thioredoxin reductase 1)
- NEK7 (NIMA related kinase 7)
- THBD (thrombomodulin)
- NRCAM (neuronal cell adhesion molecule)
- ZEB1 (zinc finger E-box binding homeobox 1)
- CAVIN1 (caveolae associated protein 1)
- RPS24 (ribosomal protein S24)
- KRT6A (keratin 6A)
- LMNA (lamin A/C)
- SYPL1 (synaptophysin like 1)
- BIRC6 (baculoviral IAP repeat containing 6)
- PSD3 (pleckstrin and Sec7 domain containing 3)
- ITGBL1 (integrin subunit beta like 1)
- RPL11 (ribosomal protein L11)
- DDX60L (DExD/H-box 60 like)
- CAP1 (cyclase associated actin cytoskeleton regulatory protein 1)
- SCD (stearoyl-CoA desaturase)
- DKK1 (dickkopf Wnt signaling pathway inhibitor 1)
- COX4I1 (cytochrome c oxidase subunit 4I1)
- TMEM41B (transmembrane protein 41B)
- FOXO1 (forkhead box O1)
- DLG1 (discs large MAGUK scaffold protein 1)
- S100A2 (S100 calcium binding protein A2)
- RPS19 (ribosomal protein S19)
- EIF4G3 (eukaryotic translation initiation factor 4 gamma 3)
- PALLD (palladin, cytoskeletal associated protein)
- WASF2 (WASP family member 2)
- CD59 (CD59 molecule (CD59 blood group))
- GOLGA4 (golgin A4)
- PRRC2C (proline rich coiled-coil 2C)
- RTN4 (reticulon 4)
- PTPN13 (protein tyrosine phosphatase non-receptor type 13)
- CNRIP1 (cannabinoid receptor interacting protein 1)
- ANXA2 (annexin A2)
- RPL31 (ribosomal protein L31)
- ARPC5 (actin related protein 2/3 complex subunit 5)
- DUSP5 (dual specificity phosphatase 5)
- RPS27A (ribosomal protein S27a)
- KHDRBS1 (KH RNA binding domain containing, signal transduction associated 1)
- COL4A5 (collagen type IV alpha 5 chain)
- TM4SF1 (transmembrane 4 L six family member 1)
- ACTN4 (actinin alpha 4)
- APP (amyloid beta precursor protein)
- TMEM263 (transmembrane protein 263)
- EHBP1 (EH domain binding protein 1)
- C4BPB (complement component 4 binding protein beta)
- UQCRB (ubiquinol-cytochrome c reductase binding protein)

Gene list: AT7519_Hs 766T
AT7519 perturbation in Hs 766T cell line (Tahoe Therapeutics)
